# Trametinib_A-172

Organism: Homo sapiens
Source: Harmonizome dataset Tahoe Therapeutics Tahoe 100M Perturbation Atlas
Set type: drug perturbation
Association: gene-drug perturbation associations by differential expression of gene following drug perturbation
Measurement: gene expression by RNA-seq

Trametinib perturbation in A-172 cell line (Tahoe Therapeutics)

Increased expression (100):
SPARC, IGFN1, FBN1, AHNAK, DST, SEMA3C, COL3A1, FLNA, AHNAK2, SOD2, NFE2L1, MBNL2, MYH9, LMNA, PHLDB2, LOXL2, COL5A1, GSE1, CALR, TPM4, COL1A2, IMMP2L, DCLK2, ACTG1, ARID5B,
TENM3, TRIO, RNF213, FBXL7, ENAH, HSPB1, FSTL1, SORBS2, COL5A2, EEF2, VIM, GASK1B, DPYSL3, TNS3, CUX1, MYOF, SPTAN1, HDAC9, MB21D2, TXNIP, CRIM1, SFTPA2, AUTS2, RHOA, KLF7,
TRABD2B, TNFAIP2, ARHGEF10, ATP2B4, ANK2, CACNA2D3, DSG2, HLA-B, SMYD3, LYST, TUFT1, CTSB, CAVIN1, FSTL3, ZMIZ1, TGFB2, L1CAM, GBE1, COL1A1, LIMCH1, PLXDC2, ABCC4, SCD, CLIP1, MKX,
ANGPTL7, LMO7, MPP7, BMPR2, EEF1A1, PRRC2C, MINK1, CCDC85A, MRTFA, DSPP, DKK1, TPM1, TNIP1, KRT18, PRELID2, ANKRD36, APP, KRT81, ZMYND8, TUBB, SMG6, ANKRD30B, HEG1, SLFN5, PLIN3

Decreased expression (100):
AKAP12 HSPA5 DCBLD2 LOX MT2A GAPDH PODXL CDH13 CD44 ERRFI1 PHLDA1 STC1 HSP90B1 NDRG1 FNDC3B ADAMTS6 DLG1 IGFBP3 TFPI ELL2 PPFIBP1 CCND1 HIVEP3 SLC5A3 TMSB10
ZEB1 ZFP36L1 SEMA5A MYADM BHLHE40 RTN4 PLAT ITGA2 WWTR1 ABL2 EFNA5 PBX3 TEAD1 EPAS1 FRMD4A IRF2BP2 ZC3HAV1 FTH1 MAP4K4 SIPA1L3 NFAT5 PSD3 RAB7A ASPH CALM1
UBC FLNB FOSL1 COPA FBXO11 ANXA2 PALM2AKAP2 HS3ST3A1 SOX9 RABGEF1 MRPS6 GLIS3 IARS1 SERPINE1 NUFIP2 RPS6KA2 FNDC3A TNFRSF10B BRIP1 ZNF207 DOCK5 NT5E ITGA5 PXDN MSI2
AFF3 FNIP1 SP3 HSP90AA1 NHS SEC24D TAGLN2 PKM ARID4B TRA2A RIGI HILPDA RASSF8 ABTB3 CD109 BACE2 PTPN14 LMAN1 ADAM17 APBB2 SLC4A7 ARL4C TM4SF1 SUCO SPRED2
